Set: RNF11
Organism: Homo sapiens
Source: Harmonizome dataset CM4AI KOLF21J CRISPRi Gene Perturbation Atlas
Set type: gene perturbation
Association: gene-gene perturbation associations by differential expression of gene A following perturbation of gene B
Measurement: gene expression by RNA-seq
ring finger protein 11. The protein encoded by this gene contains a RING-H2 finger motif, which is known to be important for protein-protein interactions. The expression of this gene has been shown to be induced by mutant RET proteins (MEN2A/MEN2B). The germline mutations in RET gene are known to be responsible for the development of multiple endocrine neoplasia (MEN). [provided by RefSeq, Jul 2008] (NCBI Entrez Gene Database, 26994)

Increased expression (281):
HBA2, WNT3A, DGAT2L6, HES3, DPEP2, CNTNAP3, TM4SF20, UCP1, PAX5, OLIG3, OLIG2, RSPO1, PLD5, PCDHB6, BTN1A1, ALOX15, P2RY6, PRLHR, HLF, FAM187B, UPK3A, CD5, ALB, PDE6A, FAM167A,
PROKR1, TRH, RXFP1, SHCBP1L, HCRTR2, SLC39A5, COPZ2, LBX2, PRDM14, TSHZ1, CPLX3, OR4D9, KLLN, TCEAL7, SNTG2, MPP4, RNF39, NWD2, SHH, GMNC, NUDT18, ADGB, BIRC3, BHLHE40, GUCY2D,
TNFRSF9, GNAT3, MS4A14, TNS4, FAM229A, HES7, KIF2B, OC90, SLC10A6, EPCIP, GPR33, BNC1, TCERG1L, DUSP8, OTOR, MLN, SLC2A7, C1QTNF9B, TMPRSS4, IQCF3, PAPOLB, RDH8, GPX5, RAG2, SPATS1,
CSP2, CIMAP1B, CTXND1, RHEX, CLEC20A, NFILZ, H2BW1, FNDC11, JHY, CABCOCO1, CBLIF, NECTIN4, IMPG1, GATA2, ZG16B, CLIP4, AKR1D1, EDAR, ZNF280A, LTBP2, PCDHB10, ARL5C, MTNR1B, IL12RB1, COX7A1,
OR2A5, DNMT3L, IL31RA, CKM, MEOX1, PRG3, ACE2, ASIC3, GDF6, TIMD4, TARM1, OVOL1, FAM186A, GLP2R, APOBEC1, NHLRC4, SLPI, TBX20, MAGEB17, ETNPPL, CRYBB3, CYP2A6, DUOX2, CAMK2A, TMEM61,
F2RL2, SPATA4, PAGE4, HUS1B, TBXA2R, SUPT20HL1, OR56A4, ZNF703, CEACAM16, PLA2G4D, OR3A1, FAM209B, KRT12, PMP2, LRRC46, RSAD2, NIM1K, APLNR, ERICH6, PCDHGA3, LMOD2, RAB27B, RDM1, SPTA1, GPR149,
KCNA1, CCNA1, C10orf105, WNT2, C22orf31, ZPBP, PDK4, PLCD4, GPR68, HTR1D, LMOD3, VWA3B, SAXO5, P2RX6, MLIP, IGF2, EPHA10, CTXN2, SPEF2, ITGB3, TF, ART1, HTR4, PTGDR, PASD1,
PITX2, ADRA1B, SUN3, CARNS1, MNX1, LAMP3, APOL1, FITM1, DBH, FUT6, CHRM1, VPREB3, RBP3, ASCL3, OPTC, ABHD1, CSF3R, MAEL, PADI6, FGF10, EMCN, SNAI2, SOST, MEIG1, DUOXA1,
CACNA2D4, DDX17, IL17RB, ALX1, SDR42E2, ZDHHC6, DOCK8, RNF8, VSTM2A, DENND6A, PFAS, PEBP4, COG2, LRRC27, NIPBL, LPAR4, TKFC, RASGRF2, SENP7, EOLA1, NEDD4, LRRC37B, CADPS2, DTNA, CEP350,
CKAP2, CUL7, TOB1, LRRC49, TMEM59, PNMA6A, SEC14L6, FNDC3B, SPRYD4, S100A2, MBOAT4, CDCA3, CCT7, ANKFY1, DUSP16, CASTOR2, GRIP1, DCDC2B, FARSA, SQSTM1, KPTN, KIAA0586, YIPF3, PCSK5, PHOSPHO2,
MAPK4, LRRC57, TNFRSF11A, DMAC2, ZFTRAF1, NXPE3, UBE2D2, OXTR, CPS1, ARHGEF3, GATD3, TPM1, DNM3, EEF1AKMT4, SLC9A6, PHF8, WDR49, SH2D5, ALG11, PLPP1, PACSIN3, DHODH, ACADVL, RNF19A, SERPINB1,
CCDC15, ARMCX4, TBC1D25, CREBBP, MAP4K3, FAABTP

Decreased expression (116):
TENT5C, CD68, LGR5, RSPH1, CHRNB2, CFAP53, NWD1, TMEM81, FRMPD2, NUTM2G, PIP4K2B, PLSCR2, APLN, NOD2, SLC6A3, CD300LF, FMO1, LAMA4, S1PR1, HCN3, EFHB, SNRPB, SBK2, RNF11, MYBPHL,
SLC6A2, DNAH12, LSMEM1, ADAP1, MACROD1, JSRP1, GCNT3, HLA-DMB, PCDH17, PTBP3, MAGEL2, VDAC1, ZNF263, SKAP1, MRPL3, KLHL15, SLC12A2, RBPJ, FGF20, EFHC2, ASB2, LOC124902694, UFM1, SOX9, LAD1,
C8orf34, CUL3, H4C8, HSCB, PPCS, NMNAT3, PDE4C, ACER3, ABHD14A, C2CD3, XYLT2, C3orf18, DIS3L2, NUDT7, LAMP2, KDELR3, KIAA1614, RFWD3, HTATIP2, LZTS1, MELTF, CCNC, PHF6, VPS33B, COL16A1,
PDK2, ZBED4, MYO3B, C2orf80, POP7, ASMTL, F2R, ZBTB12, ZNF837, XK, RDH14, EMC10, FBXO48, EIF2A, CLDN4, ZNF146, TBXAS1, PYROXD2, EZH2, SH3BGRL3, STAT6, EDEM2, ZCCHC17, MGAT2, PHLDB1,
CMTR1, ADAMTSL3, DNAJB6, NTN4, MTMR8, COPS8, TUNAR, STRN4, ENTREP2, API5, ACSS2, C2orf81, MTX2, RTL8B, HBQ1, LASP1
